# BRD-A46631350

Organism: Homo sapiens
Source: Harmonizome dataset LINCS L1000 CMAP Chemical Perturbation Consensus Signatures
Set type: small molecule perturbation
Association: gene-small molecule associations by differential expression of gene following small molecule perturbation
Measurement: gene expression by L1000 assay

Increased expression (148):
ALAS1 ATP5IF1 KIF20A CDC25C MGST3 PCK1 PGRMC1 KPNA2 CDC23 CREG1 GRIK2 TARDBP FUBP1 PRRC1 SMPD1 ANKRD40CL HDAC1 ATP6AP2 NARF HLTF CDO1 CENPE BLCAP SNAP29 HSD11B2
SARAF WDCP APMAP LMAN2 REST DDX25 ATP5F1B CADM3 TCAF1 ELMO2 FAM53C SDF2 SLC46A3 COX6C UNC13B DCP2 ATP6AP1 GUCA1A MEP1A CLEC1B NAALAD2 CAND2 BBS9 DCXR CCNA1
SAP30L SENP5 LOC730101 EIF4EBP2 FRYL MYL6 TOB1 ACOT7 COX4I1 NOSIP KHDC4 C6orf62 DAB2 SPC25 SIRT4 HSD17B4 SPAG5 SLC25A28 FABP1 LILRB5 GSDMB ITM2C NR5A2 KANSL2 RSRP1
ELOVL4 LEPROTL1 PPP2R5A PRKG1 CXCL12 ARL6IP1 CTH FMO5 VASH2 SLC35A1 HECTD3 HACD2 CEACAM21 NAT1 ATP6V1E1 CLCA1 UGT2B4 LEMD3 GTF2B SPATA6L MANBA CPB2 TAF7L FAM169A HMMR
ISCU POU1F1 WDR47 MAGEL2 OPN1SW KLHDC10 REEP1 LARP4 NDP TUBB4A PLAG1 PIK3R3 TERF2IP MSR1 SIGLEC6 CDK5 TRIM52 RIOK2 NRDE2 KRT20 RADX TMEM59 DKFZP586I1420 SEPTIN6 HSD17B6
ITM2A GABARAPL2 CTR9 TDRD7 TRAF3IP3 SLC38A4 CEP97 CYTH1 RPS6KA2 ENPP4 ACAP1 NRIP3 CYP3A4 LAIR1 IP6K2 TAF7 ZFC3H1 SPINK2 ADAM7 MAP1LC3B IQGAP2 RMC1 IFT20

Decreased expression (201):
FHL2, IER3, SFN, EPHA2, KHNYN, MYC, GPRC5A, FOSL1, SINHCAF, PUM3, PHLDA1, WDR74, ALDH3A1, TRIM29, DVL1, SMAD3, WDR43, TACSTD2, DNAAF1, LAMB3, TNFRSF12A, SMAGP, METTL1, S100A2, PKP3,
ELK3, PPAN, RRS1, NLE1, INAVA, NFKBIE, FGFBP1, IGF1R, CDC42EP2, BHLHE40, ZNF33B, PUS1, TLCD3A, GSTM5, SLC25A37, NOP14, CLCF1, ZNHIT6, INPP1, ZNF593, BYSL, GJB3, MICALL1, KRT6B, ZNF202,
KRT7, MSMB, KRT8, PHLDA2, PLAU, SYNJ2, SIRAL2, IRAK1, CTBP2, TRIOBP, NOTCH3, RIN1, PEX10, DUSP4, IL1B, DHRS12, BCAR3, NAMPT, POLR1E, CYREN, CXCL8, SCEL, CYP24A1, IL5RA, CHST2,
EEF2KMT, LINC01565, LTBR, SPRR3, PPIF, MUC4, JADE2, KYNU, FAM86B1, PDGFA, DKK1, TWNK, ZNF239, STAMBP, LAMA5, DPH2, KRT4, LHX1, CCDC91, SLC35F2, KRT5, NOL6, ZNHIT2, OSBPL10, TIMM9,
QTRT1, GRWD1, RAB25, ZNF512B, ATIC, EREG, PTGES, DUSP5, MUC5AC, FHL3, METTL9, PPL, CPPED1, SNUPN, IL4R, PPP1R26, KRT6A, SLC19A1, NOC3L, TRMT61A, OGFRL1, PDLIM4, RELB, NELL1, BPIFA1,
KRT17, INO80B, CRLF2, ADM, LIF, SLC6A6, DTNB, SMS, POU2AF1, PUS7, NCF2, RRP1, GPN2, HKDC1, SMYD5, IL13, RFPL2, POLR3C, RRP7A, PAQR4, CCN2, URB1, ITGA3, HES1, TASP1,
PFAS, SLC41A3, SPRR1B, ALDH1A3, DDX10, ZNF692, NSMAF, TSR1, MLH3, THADA, MPZL2, CCKBR, MRPS2, TICAM1, UPK1B, MLPH, TRIP6, CRH, KCNJ15, ITPA, GALE, MET, BCL2L1, ETV4, ALDH3B1,
TNFAIP2, YAP1, AXL, SMAD2, BMAL2, U2SURP, AIMP2, FRAS1, MYL5, NXN, PIGO, MRPL24, POLR3D, HMBS, SYDE1, STK24, PRSS22, STATH, EXOSC4, KNOP1, ABCC1, ARAP3, TM4SF1, TTC22, LRRC61,
PLIN2
